Organism: Homo sapiens
Source: ChEA3 benchmark signatures
Content: genes that go down after a single transcription factor is knocked out, knocked down or overexpressed (GEO study)

Genes (311):
ADAMTS4, AFMID, AKAP7, AKR1B1, AKR7A3, AKT1, ALDOA, AMDHD2, ANKRD46, AP4E1, ARHGAP15, ARL1, ASH2L, ASPM, ATAD3A, ATP5MC1, ATP5MC3, ATP5MG, ATP5PD, ATP5PF, BCL10, BMP2, CA4, CACYBP, CALML4,
CAPN1, CAPZA2, CARMIL1, CBX5, CCDC92, CCNYL1, CD27, CD47, CD69, CDK14, CEND1, CERKL, CFDP1, CHCHD10, CHCHD3, CHCHD4, CHIC2, CHPT1, CLCC1, CLYBL, CMSS1, COMTD1, COPB1, COPRS, COQ9,
CORO7, COX6B1, CPNE3, CRTC2, CS, CTH, CUTALP, CXCL10, CXCL9, CYC1, D2HGDH, DBNDD1, DDX60, DENND2D, DENND5A, DHRS11, DHRS4-AS1, DLST, DNAJC19, DPYD, DSCC1, DTX3L, E2F1, EARS2, EGR1,
EGR3, EIF3J-DT, ELOB, ESRRA, ETFRF1, FAHD2B, FARSA, FASTKD4, FBXO32, FGD2, FGGY, FLOT1, FNIP1, FOS, FTSJ1, GCN1, GEMIN8, GID4, GMFB, GOT1, GPER1, GPR15, GPT2, GSDMA, H2AC6,
H3-3B, HCG4, HDAC3, HIGD2A, HILPDA, HLA-DOB, HNRNPA0, HNRNPA1, HNRNPA1P33, HOXB2, HSBP1, HSPD1, HYCC2, IBTK, ICAM3, IDH1, IDI2, IFI27, IFI44L, IFI6, IFIT1, IFIT2, IFIT3, IFIT5, IGLL1,
IL10, IL6ST, IRAG2, IRF7, ISG15, ISOC2, ITPR2, ITPRID2, JADE1, KBTBD4, KIAA0753, KLB, KLHL22, KLHL3, KNCN, L3HYPDH, LAG3, LDAF1, LGALS3BP, LIPT1, LMAN1, LPCAT1, LRRC47, LSM12, LSM3,
LUC7L2, LYSMD2, LYZ, MAGEF1, MALT1, MAP3K15, MATR3, MCF2L2, MCRIP2, MDFIC, MEPCE, MET, METAP1, MIDN, MIR1224, MMUT, MNS1, MRFAP1, MRPL2, MRPL34, MRPL41, MRPS25, MRS2, MTA2, MX2,
N4BP2, NAA15, NAP1L5, NDRG1, NDRG3, NDUFA1, NDUFA12, NDUFA8, NDUFAF5, NDUFB2, NDUFB5, NDUFS3, NDUFS7, NIPA1, NIPSNAP2, NKTR, NMI, NR4A2, NSUN6, NUCLEOLIN, NUDT19, OASL, OAZ2, OCIAD2, ODF2,
OMA1, PAFAH1B3, PALLD, PARM1, PDE4B, PDHA1, PDHB, PDIA3P1, PELI1, PFDN6, PFN2, PKHD1L1, PLGRKT, PLSCR1, PMF1, PPIB, PPIC, PPID, PPM1A, PPP2R1A, PSMA1, PSMC4, PTAFR, PTOV1, PUM1,
QKI, RAB2A, RAB38, RFXAP, RNMT, RPL13, RPRD1A, RPUSD2, SAMD9, SAMD9L, SATL1, SCIMP, SDHA, SELL, SFXN1, SFXN4, SHISA5, SIK1, SIVA1, SLAIN2, SLAMF7, SLC16A10, SLC25A10, SLC35A5, SLC35F5,
SLC4A5, SNHG10, SP100, SP4, SPC25, SRI, SRSF11, SS18, SSH2, ST13, STAP1, STX10, STX6, TACR3, TBXAS1, TEC, TEFM, TENT5A, TESK2, TIMM21, TIMM9, TIMMDC1, TMBIM1, TMEM167A, TMEM38A,
TMEM45A, TMEM64, TMSB15B, TNFSF12, TNRC6B, TOMM40L, TOP3A, TRADD, TRAPPC6A, TSEN34, TUFM, TWSG1, TXN2, UBAP2L, UBE2L6, UBE3C, UCHL1, USF1, VAT1, VPS13C, WDR36, WDR44, WDR82, WFDC2, WNT10A,
WRNIP1, XKR8, YIPF2, YIPF5, YPEL1, YWHAB, YWHAE, YWHAZ, ZFP36L2, ZNF143, ZNF385A

Experiment: ESRRA KD HUMAN GSE50588 CREEDSID GENE 2821 DOWN
